Organism: Mus musculus
Source: Enrichr library RNAseq Automatic GEO Signatures Mouse
Set type: genes differentially expressed between conditions of a GEO RNA-seq study

Up-regulated or higher (250):
Ccdc25, Fubp3, Pde3a, Misp, Pals1, Rcan2, Shisa3, Cd2ap, Msantd4, Arpin, Fzd2, Mmachc, Edn3, Speg, Pgm5, BC029214, Cgn, Id4, Armcx1, Rasef, Slc1a2, Cttnbp2, Ankrd42, Cdh2, Synm,
Arhgap23, Ginm1, F2rl1, Calcoco1, Jade1, Ccdc92, Mtcl1, Plcb4, Drc4, Ift81, Hspa12a, Adora1, Zfp91, Pawr, Tgfbr3, Filip1, Pakap, Bex3, Rassf10, Tshz2, Chmp5, Fzd6, Sptb, Gm15387, Hspb8,
Mycbpap, Myom2, Txnrd3, Trip10, Sdc4, Sorcs3, Cald1, Cfap52, Calm2, Btf3l4, Coro2b, Fsaf1, Tfpi, Rps2-ps10, Tbc1d16, Slc1a3, C1qtnf1, Sema3g, Rab12, Aplp2, Plekhh2, App, Rras2, Slc38a4, Arl1,
Ptn, Osr2, Sox12, Anxa9, Ccdc47, Tcaf1, Tceal9, Nphp1, Ccdc91, Sh2d4a, Kremen1, Pnma8b, Ifit3b, Gsta3, Septin10, Cplx2, Uaca, Tchh, Srek1ip1, Pdpn, Sec63, Ppic, Ccdc9b, Fbf1, Cfdp1,
Rassf8, Sema3e, Pdgfa, Cltb, Acp3, Spats2l, Rhpn1, Crb2, Tcf21, Grhl2, Man1a2, Robo2, Hoxc10, Zrsr2-ps1, Aamdc, Aldh1a3, Tceal1, Plagl1, Phactr4, Arvcf, Wipf3, Wt1, Emp2, Cfap298, Xpc,
Epha7, Efnb1, Gabra4, Nphs2, C1qtnf7, Zmynd8, Vti1b, Pdcl, Sncaip, Cirsr, Vapb, Astn2, Pard3b, Hoxa7, Clic3, Dnajc21, Scel, Brd3, Smim10l1, Hoxb7, Kif3a, Dpp4, Epn3, Sdr42e1, Plce1,
Dcaf6, Tcf7l1, Tceal8, Ros1, Ift74, Numb, Gm14421, Dync1i1, Prx, Phldb1, Bhlhb9, Nebl, Dync2li1, Wdpcp, Optn, Emx2, Plekhh3, Ywhae, Adcy9, Pole3, Tmem150c, Strn3, Cadm4, Foxc1, Plod2,
Ifit2, Trpm1, Golim4, Cfap36, Cdc42bpb, C130074G19Rik, Hmgb3, Card10, Fam174b, Chmp3, Septin4, Atp8b1, Cavin1, Htatsf1, Spart, Nes, Cep112, Kirrel1, Nexn, Ppfibp1, Smarca1, Fam184a, Ankrd40, Srgap1, Aplp1,
Cracr2b, Lmx1b, Arhgap28, Poglut3, Cdc14a, Tpm1, Nphs1, Topors, Bex1, Rab15, Snrnp27, Thsd7a, Rad21, Maoa, Stxbp6, Ppl, Ccdc112, Camsap2, Ifit3, Cdkn1c, Septin11, Podn, Evpl, Uncx, Angptl2,
Nek1, Rasl11a, Rpgr, Mid1ip1, Klc3, Cnot12, Ehbp1, Daam2, Eva1b, Hmgn5, Tspan2, Apcdd1, Magi2, Ddn, Sulf1, Nupr1, Hexim1, Spaca6, Hoxc8, Dclk3, Atp6v1d, Drc8, Ablim3, Tenm3, Mpped2

Down-regulated or lower (250):
Serpinb8, Ell2, Ttc7, Rpl27a, Flcn, Slc35f6, Pvr, Crybg2, Tnfaip3, Cd53, Adcy7, Emb, Arhgap26, AC149090.1, Gramd1a, Khdrbs2, Traj15, Ftl1-ps1, Gsdme, Kctd13, Rpl35a, Nup188, Lyst, Mreg, Rps20,
Ccdc107, Nup98, Nbeal2, Ptgs2, Wdfy4, Pnpla7, Rps2, Dclre1c, Gm20696, Tyms, Lilrb4a, Rps11, Gm4149, Abca7, Rpl39, Rhof, Slc29a3, Ero1b, Plxnc1, Htt, Prmt2ip, Gpr34, Il2ra, Pced1a, Tpt1,
Tk1, Tmem72, Ncapd2, Ptpn22, Lmbr1l, Nup210, Ubac2, Acox3, Gm21769, Lrrc8d, Gm18821, Knl1, Rps3, Slc12a9, Rap1gds1, Tmem258, Plbd1, Mki67, Tmc6, Rpl17-ps8, Sema4a, Zfp263, Zfp683, Cyfip1, Vps35l,
Cpeb2, Ubash3b, Pld3, Rpl28, Nckap1l, Dock10, Nfkbid, Psap, Dcaf12, Ap5z1, Fbxl12, Tpcn2, Dot1l, Rpl36a, Rnh1, Arhgap39, Mmp12, Sh2d2a, Rasgrp1, Idua, Cd36, Naa60, Rps27rt, Mknk1, Slc27a6,
Stat4, Lin54, Ptp4a3, Rack1, Ctsc, Rps25, Man2b1, Vps13b, Itgax, Sh2b3, Kntc1, Ccr2, Gramd2b, Rps29, Gm2a, Rgl2, Prss30, Cdca8, Cxcr6, Reg2, Susd6, Pcnx3, Nfatc1, Topbp1, Kif20a,
Apof, Atg2a, P2rx4, Zdhhc23, Cdk14, Prl8a1, Zmiz1, Sec61a1, H2az1, Bcl3, Ftl1, Gm15280, Laptm5, Nabp1, Igkc, Tent5c, Slc38a6, Heatr1, Dock8, Rimbp2, Stambpl1, Tbrg4, Rps16, Aspm, Rpl30,
Tcirg1, Ccl4, Gm11400, Shld1, Cnnm4, Igha, Crip1, Nr4a3, Rps12-ps3, Cdk2ap2, Bcl2l11, Fbxl6, Slc36a3, Tbxas1, Slc1a5, Dennd4b, Elmo1, Atp6v0c, Cd83, Runx1, Iho1, Flvcr1, Zdhhc18, Ctsd, Zmiz2,
Ptpn18, Tep1, St6galnac4, Ptp4a1, Rab37, Dennd1c, Npc1, Gpr183, Ssr4, Raf1, Ago2, Rpl38, Hexa, Il18rap, Depdc1a, Slc24a1, Mmp13, Slc9a8, Mbnl3, Lilrb4b, Orai1, RP24-560O24.2, Tbc1d9, Trps1, Rpl32,
Nsun4, Rabggta, Sidt2, Depp1, Mau2, Noct, Trappc8, Zfp951, Setdb1, Eif3f, Arhgap15, Sbf1, Trpc4ap, Limk1, Flt3, Tuba1c, Got1, Rps13, Ctsa, H2-Eb1, Slc9a7, Scamp2, Snd1, Gm14654, Irf2bp2,
Mthfs, Ppp4r1, Gm4956, Rps23, Sppl3, Atp8b4, Gusb, Jchain, Gcnt7, Atg7, GM9864, Rpl10a, Tlr1, Myo7a, Slc15a4, Slc16a6, Pfkp, Pid1, Nlrp1c-ps, Borcs5, Cd40, Cdk6, Atp13a1, Nlrp3, Map2k3

Gene set: Global Aged Kidney Podocytes GSE136138 1
Study: GSE136138
